Organism: Homo sapiens
Source: Enrichr library Table Mining of CRISPR Studies
Set type: hits from tables of published CRISPR screens

Genes (23):
- YWHAZ (tyrosine 3-monooxygenase/tryptophan 5-monooxygenase activation protein zeta)
- PRDX5 (peroxiredoxin 5)
- RGN (regucalcin)
- DHDH (dihydrodiol dehydrogenase)
- UROC1 (urocanate hydratase 1)
- FAH (fumarylacetoacetate hydrolase)
- HBB (hemoglobin subunit beta)
- ECHDC1 (ethylmalonyl-CoA decarboxylase 1)
- PEBP1 (phosphatidylethanolamine binding protein 1)
- CPS1 (carbamoyl-phosphate synthase 1)
- GSTA1 (glutathione S-transferase alpha 1)
- AASS (aminoadipate-semialdehyde synthase)
- KHK (ketohexokinase)
- ACAT1 (acetyl-CoA acetyltransferase 1)
- HACL2 (2-hydroxyacyl-CoA lyase 2)
- H2BC18 (H2B clustered histone 18)
- CES3 (carboxylesterase 3)
- SPR (sepiapterin reductase)
- PYGL (glycogen phosphorylase L)
- FASN (fatty acid synthase)
- HSD17B14 (hydroxysteroid 17-beta dehydrogenase 14)
- ADH5 (alcohol dehydrogenase 5 (class III), chi polypeptide)
- ACAA2 (acetyl-CoA acyltransferase 2)

Set: Italian proteins white ordered ilw, PMC6135354 (Table1)
Study: PMC6135354
